# amikacin-5314

Organism: Homo sapiens
Source: Harmonizome dataset CMAP Signatures of Differentially Expressed Genes for Small Molecules
Set type: small molecule perturbation
Association: gene-small molecule associations by differential expression of gene following small molecule perturbation
Measurement: gene expression by microarray

Increased expression (98):
SORBS3, YIPF6, ZFTRAF1, RNF2, STK17A, PPP2R2B, HLA-G, RABEP1, ALDH4A1, KLF6, S100A6, PIGC, RAD54B, NR2F6, UBQLN4, RPL26, DNAJA4, MRM1, ROM1, PLXND1, PBXIP1, DGKE, SGSM3, GFER, PAWR,
ZNF701, ZBTB14, TASL, PCNX1, RGS10, GLS, HPS1, CGA, RPL10, UBOX5, CCND3, TUBA3D, C1QTNF3, RANBP1, ZNF518A, VAMP2, C1orf54, PSPH, BMP5, SUN1, ZBED4, ZDHHC17, FH, UPF3A, MAP4,
XRCC6, SREBF2, CAVIN1, ABCD1, SLC27A6, SNW1, SUZ12P1, MZF1, FOXRED2, HUS1, MDM2, DTNA, CDC25C, MTCL2, SLC23A2, AKIP1, OR7E156P, IL22, TFE3, EPHA2, WDR1, CRABP1, ERN2, DLX4, TMEM63A,
GRK5, ABCB9, SENP5, TCP11L1, ASPH, SETD1A, NCAPH2, TTC9, CHST11, CENPO, SRPX, DDAH2, KMT5A, PDCL, TEAD3, PHC1, STK38L, DGCR8, ST3GAL4, FEM1B, PACSIN3, SFI1, LRRC20

Decreased expression (98):
VCPKMT, RFTN1, NALF2, STRN4, KDM3A, ODF2, CDKL3, CBX7, SCAI, JRKL, TAF12, CLPB, FBXL15, TLN1, MNX1, HP1BP3, PRICKLE3, ARID4A, GNE, OPN3, TAF1A, COL9A2, QTRT1, SND1-IT1, CALCOCO1,
NDUFA7, PROS1, SLC25A40, REPS2, PPP1R3C, MAFB, SUV39H1, VPS33A, SDF2, CRYZL1, KCNK15, CCNT1, CLN6, GTPBP6, CHIC2, ZNF7, SEZ6L2, ZC3H3, CIAO3, ASPSCR1, CORO1A, EEF2KMT, ABHD4, GAR1, TMEM62,
ZNF211, HYOU1, PCID2, ILK, IFI6, NEIL3, DHRS7B, MUM1, ZFTA, RNF187, PAXIP1, XAB2, PAFAH1B2, FGGY, RPS6KC1, MRPL52, NOTCH1, ACTMAP, MAPK12, BCL2L2, PIGH, MPDZ, RNF19A, TCTN1, KRI1,
TOPORS, CCDC170, SPECC1L, ABCA11P, NVL, RECQL4, MAN2A1, MANBA, MBTPS2, ZNF266, BBC3, METTL4, PLD3, VPS37B, LOXL1, ARID3A, GNA13, ETAA1, COPS7B, CHST10, ZDHHC18, ZNF665, EYA2
